Gene list: CPC017 A549 6H-flunisolide-10.0
Species: Homo sapiens
Database: Enrichr library LINCS L1000 Chem Pert
Set type: genes differentially expressed after treatment with a drug or compound
Resource: https://clue.io/

Up-regulated or higher (102):
FRZB, CDC14A, CHCHD7, ACOT11, ARFIP1, CYP1A2, CORIN, APOBEC3B, TRIM13, CREB3L1, CLEC1B, GYPA, PRCP, ARSL, GRM5, TMEM94, COLGALT2, ARID5B, CCDC144A, C11orf71, DNASE2, ERG28, CCHCR1, DRD1, TERF2IP,
OR10J1, ZNF451, ATG9A, ATP6V1E1, ACVR1, NTRK2, ADRB3, APBA1, PTGDR, PTPN21, C14orf93, GNPAT, AAK1, BMAL1, ACO2, APOE, INVS, ADAP1, SMYD3, RNF34, SLC5A6, ADA, GM2A, FAM53B, FLJ42627,
ADRA2B, IFNGR1, FBLN2, IDH3A, HTR5A, P2RY2, ASPH, CYTH1, ALDOB, KAT8, SORBS3, TIPARP, PLS1, AURKA, CCDC59, BTBD2, ANP32A, KAZALD1, XIST, FBXO21, HBS1L, ETF1, KDM4C, CTAGE11P, NXT1,
UBQLN2, ELAVL4, NPHP4, ATF4, C1orf35, BUB1, EIF3M, HS3ST3A1, DNAJC6, LPCAT4, P2RY14, ADRA2A, NPAS2, ABHD2, THRA, LGI1, ALOX5AP, DNAI2, RBCK1, CCNB2, ADH5, APOBEC3A, GMDS, LAP3, CAPZA2,
CCL18, IGHM

Down-regulated or lower (87):
ACTB, ADSL, AGPAT3, AGPAT4, AKT1, ANKRA2, ANKRD12, APEH, API5, AQP1, ARHGAP35, ASMT, ASPN, ATG12, ATP6V0D1, ATXN10, ATXN7L1, BCLAF1, BHLHE40, BNC2, BRD3OS, CARMIL1, CASKIN2, CASP10, CD164,
CD68, CD81, CDHR1, CDK6, CDKN2D, CLDN7, CLN3, CMAS, CTRB2, DHRS2, DLGAP2, DNAJC4, DNPH1, DPY19L2P2, EFCAB11, EIF1AX, EP300, EPAS1, ERGIC3, ERLIN1, ETHE1, FAM149A, FDFT1, FKBP1A, FPR3,
GAP43, GAPDH, GATA3, GM2A, GPC4, GPR22, GPRASP3, GTF2E2, GYG2, GYS1, HEMK1, KCNJ12, KNOP1, LDHC, LHCGR, MAP2K4, MIF, NMT1, NR3C1, OCM2, PDPK1, PODNL1, PPP2R5D, PRC1, PRDM1,
PROS1, PRR5, PTK2B, PTPRC, RAC2, SH3BP5, SKIC2, SNHG20, SYK, TLE6, TRMT5, XBP1
